Organism: Homo sapiens
Source: Enrichr library RNAseq Automatic GEO Signatures Human
Set type: genes differentially expressed between conditions of a GEO RNA-seq study

Up-regulated or higher (250):
ABAT, ACSL3, ACSL4, ADM, AFF4, AHNAK, AHNAK2, AKAP12, AMOTL2, ANKRD1, ANKRD37, AP000769.1, AREG, ARL5B, ARRDC3, ASAP2, ASB7, ASNS, ATAD2B, ATF3, ATF4, ATG12, ATP2B4, ATXN1, B3GNT2,
B3GNT5, BACH1, BDNF, BHLHE40, BMP2, BNIP3L, C3orf52, CACNB4, CALD1, CARS1, CCN1, CCN2, CCNB1IP1, CCNL1, CD2AP, CDC14A, CDKN1A, CDKN1B, CDKN2AIP, CEBPB, CH507-9B2.9, CHAC1, CLIC4, CPEB4, CSRNP1,
CSRP1, CXCL2, CXCL3, CXCL8, DCUN1D4, DDIT3, DDIT4, DIAPH3, DNAJC25-GNG10, DOCK5, DOK6, DUSP1, DUSP5, DUSP6, DYNC1LI2, EDN1, EFNB2, EGR1, EGR3, ENC1, EPHA2, EPPK1, EREG, ERN1, ERRFI1,
F3, FARP1, FBXO45, FEM1C, FMNL2, FOS, FOXO1, GAB2, GADD45A, GARIN4, GCSAM, GDF15, GEM, GNG10, GNG12, GOPC, GRB10, GRPEL2, GRPR, H1-0, H1-3, H2AC15, H2AC18, H2AC4, H2BC12,
H2BC17, H4C8, H4C9, HBEGF, HERPUD1, HES1, HIPK2, HK2, HOOK3, HOXB3, HSPD1P11, IER2, IER3, IER3IP1, IFRD1, IL32, ISL2, ITPRIP, JUN, JUNB, KCTD11, KDM3A, KDM7A, KLF10, KLF2,
KLF3, KLF5, KLF6, KLF7, KLF9, KRT80, LCOR, LDLR, LGALS2, LGALSL, LIF, LIN7C, LPP, LRATD2, LRCH1, MAFF, MAGEB17, MCL1, MCOLN3, MEF2A, MIDEAS, MXD1, MYRIP, MYSM1, NAB2,
NDRG1, NEDD9, NFAT5, NFIB, NFIL3, NFKBIZ, NNAT, NPPB, NR1D2, NR4A1, NUAK2, OGT, PARD6B, PAX6, PCK2, PDGFB, PDK1, PDLIM5, PDP1, PELI1, PHLDA1, PHLDB2, PI4K2B, PLAGL1, PLS3,
PMAIP1, PNRC1, PPP1R15A, PPP1R15B, PPP3CA, PPP4R2, PRAG1, PRPS2, PSAT1, PSPH, RAB21, RAB30, RALGAPB, RALGPS2, RASEF, RGS2, RHOB, RHOBTB3, RIOK3, RND3, RNF19A, RORA, RP11-393I2.2, RP11-641D5.1, RP11-74C1.2,
RP11-834C11.7, RYBP, SAMD4A, SAV1, SCML1, SERTAD2, SESN2, SLC2A3, SLC30A1, SLC38A2, SNRNP27, SOCS2, SOWAHC, SOX9, SPRY4, SRGAP2B, STARD4, SVIP, TANC2, TENM3, TES, TGFB2, TIPARP, TNFAIP8, TRMT13,
TSC22D1, TSC22D2, TTLL7, TUBE1, UBE2W, UBTD2, USP53, USP6NL, VEGFA, VEZT, VGLL3, VLDLR, VMP1, WASHC4, YAP1, ZBTB21, ZC3H12A, ZC3H12C, ZCCHC8, ZFP36L1, ZNF217, ZNF500, ZNF597, ZNF697, ZNF699

Down-regulated or lower (250):
ABHD14B, ABHD4, AC012358.4, AC013268.3, ACTL10, ADISSP, ALDH3A1, ALG3, ALKBH2, ALPP, AMPD2, ANAPC11, ANTKMT, AP1S1, ARFGAP2, ARRDC4, ASCL2, ATAD3C, ATP5MC1, ATP6V0B, ATP6V0E1, ATP6V1E1, ATXN7L2, AVEN, BCDIN3D,
BEST1, C1orf74, C20orf144, C21orf58, C8orf82, CABYR, CCDC200, CDK4, CELP, CEMIP, CENPM, CHCHD7, CHPF, CHRNA10, CHRNG, CIAO2B, CLDN2, CLIP3, COA3, COL4A2, COMTD1, COQ8A, COQ9, CORO1A, COX5A,
COX7B, COXFA4, CSKMT, CTSD, CXXC1, CYC1, DLEC1, DNAJC14, DNALI1, DOLK, DPH2, DQX1, DRG1, DUSP23, DUSP7, DYNLL1, ECE2, EDC3, EEF2KMT, EIF4E2, EMILIN1, ENGASE, EPHB6, EPHX1, FAM162A,
FAM78A, FASTKD5, FBXL22, FBXW4, FEN1, FGF22, FGFBP1, FTL, G6PC3, G6PD, GABRB2, GEMIN6, GET3, GHDC, GP1BA, GPR179, GPRC5D, H2AX, HAS3, HERC3, HNRNPRP1, HSPA1B, IFIT1P1, IL11, INCA1,
ISL1, KBTBD4, KDF1, KDM8, KEAP1, KIAA2013, KIF20A, KIF7, KLHL21, LGALS3, LPAL2, LRP3, LRTOMT, MARVELD2, MAT2A, MBD3, MCOLN1, MED18, MEGF6, MEPCE, METTL13, MGAT1, MLST8, MON1A, MROH6,
MRPS11, MRPS12, MRPS17, MRPS23, MRPS6, MT1X, MTG1, MTHFS, MTND1P23, MYDGF, NAGK, NANOS1, NEIL2, NFYC, NMB, NME6, NOP10, NOS2, NQO1, NUDT2, OGFOD2, OR8S1, OSGIN1, OXLD1, PAQR4,
PDCL3, PDIA3P1, PGAP3, PIANP, PIN1, PLAGL2, PLPP2, POLR3K, PPP1R3E, PPRC1, PRDX1, PRSS3, PSMA5, QRICH2, RAB26, RBM14, RBX1, RHOBTB2, RMI2, RNH1, ROMO1, RP11-1023L17.2, RP11-111M22.2, RP11-212D19.4, RP11-435I10.4,
RP11-49K24.6, RP5-966M1.6, RTL10, RUMY2, RXRB, SACK1D, SEPTIN1, SFXN4, SHF, SLC10A1, SLC25A28, SLC29A1, SLC2A11, SLC33A2, SLC35B2, SLC39A3, SLC45A2, SLC48A1, SLC61A1, SLC7A8, SMG8, SNX8, SP5, SPRYD4, SRPRB,
SRSF8, SRXN1, SSNA1, STAB2, SUOX, SUSD2, SYNGR2, SYT8, TAS2R4, TEX38, TGM1, THAP7, THOC6, TKT, TLCD3A, TMEM138, TMEM250, TMSB4Y, TNFRSF10D, TOMM6, TOR3A, TSACC, TSPO, TSSC2, TSSC4,
TSSK5P, TTC23L, TWNK, TXNDC5, TXNIP, TXNRD1, TYSND1, UBB, UBL5, UGT1A6, UNKL, VAMP1, VANGL1, VASH1, VCF2, VIPR1, YDJC, ZACN, ZBTB12, ZBTB32, ZNF438, ZNF589, ZNF672, ZNF689, ZNRD2

Set: Bacteroides Fragilis Bf Carcinogenesis GSE130152 1
Study: GSE130152
